KLF15_Deficiency_GDS2687_649_mouse_Skeletal muscle
Mus musculus (genes given as human orthologs), Harmonizome dataset GEO Signatures of Differentially Expressed Genes for Gene Perturbations

Study: GDS2687
Link: http://www.ncbi.nlm.nih.gov/geo/query/acc.cgi?acc=GDS2687
Set type: gene perturbation
Association: gene-gene associations by differential expression of gene A following perturbation of gene B
Measurement: gene expression by microarray

Increased expression (240):
DEGS2, LCOR, SIGLEC8, FGF16, TLR1, SHF, LY6G6C, DNAJC7, S100A3, IRF4, SHCBP1, PRG2, PPP1R17, KPTN, GTSE1, EGR4, WNT3, CHRM3, FBXO15, AQP1, ATP2A1, SCN5A, SLC39A6, IL6R, PHKB,
IQSEC1, CYP2C9, PAX4, NECAB3, TCF21, RPSA, SMPD4, FGD2, PLLP, GIGYF1, PEX3, MRPL50, GRIK2, EYA4, KRTAP4-3, NSD1, FUT7, MC3R, KIF20A, TOM1L2, RAB5B, CIMIP2A, ARMC7, NANOS1, KCNN3,
ERO1A, KLKB1, SH3BP4, INHBC, RSL24D1, SPON1, MS4A10, SQLE, MCM9, TMEM37, NUBP2, SULT2B1, XCR1, DGKA, HOXA1, GAD2, TK2, GUCY1B1, TYSND1, IL13RA1, ERBB2, DCUN1D5, ACIN1, WARS1, ARHGEF12,
KCNJ5, REM2, ERGIC2, RPP25, NDC80, METTL21A, GK, FAM169A, PCDHB1, GFOD2, ZIC3, KCNQ5, NR1H4, CUL3, CHST6, SLC6A4, PPP1R14C, MAP4K1, FGFRL1, TMEM176A, PTCRA, PROSER2, COL5A3, NR0B1, SOX13,
RNF38, KLHL20, GRAMD1A, SLC2A2, MYBL1, TSSK2, NAA15, THEMIS2, CDX4, FUT2, FERMT2, NET1, MYCBPAP, BMP10, FARSB, RNF144B, TECR, XYLB, SLC9A1, ABCB8, LAMP2, COL4A4, DEPDC1, FTH1, KCNJ2,
JAG1, MYL6B, CCR10, ATRX, ACOT2, G6PC1, SLC1A6, FGB, B4GALT2, PIP4K2B, MGAT3, SORD, CACNG7, PIK3R1, EPM2AIP1, CHRNA1, PLXNA1, IL24, SELP, TAS1R3, GALR2, EGF, BCL2L10, ANGPTL7, TLX1,
RAP1GAP, PNPLA7, RNF19A, PTDSS2, GRIA2, SLC6A3, PROM1, GPR35, DOK5, TNFSF8, RARG, PURA, NLGN2, ACR, TMEM192, ARL5A, MET, LRRC26, GUCA2B, ENTPD4, ASB18, OSR1, NPY1R, KCNA4, ADA,
DRC8, LCN2, TECTB, CSF1R, ECT2, CLDN11, DMC1, APOH, STK31, CAMK2A, CCDC97, CDCA7L, IDO1, TRIM69, OLFM3, GPR137B, DSC1, VPS33B, MRGPRF, ZCCHC14, SPIN1, ROBO1, SH3TC1, CCNT1, KIF23,
AMMECR1, RGS10, BPHL, TEX14, RTKN2, LOC728392, ESRP1, HOXA2, ABO, KRT6B, PHACTR1, ILDR1, CST9L, RYBP, TGFBR1, CST5, CHL1, TRIB1, HTR2C, MDM2, ZNF148, AKT3, GABRA3, SFN, GPRIN1,
PRKAR1B, RRAGD, BRD2, METAP1, USP21, GRIN2A, CCL2, ECM1, GTF3A, CREBRF, FMO4, RABGGTA, LHX8, NSMCE3, FHL3

Decreased expression (240):
HOXA9, YTHDF2, CD40LG, ADGRD1, L1CAM, OVCA2, CACNG6, CCN1, MRPL35, KCNK2, PTH2R, HORMAD1, MAP1LC3A, SELENOM, KIF18A, SKA1, SLC25A42, ZMAT5, ACY1, ORC6, SLC25A25, TNNT1, SELENBP1, ERICH3, ING2,
GSTK1, CLDN7, M1AP, FXYD3, ADHFE1, MYC, CYSLTR2, GRIK1, MYCN, ZFP30, HNF4G, GLRX, ADARB1, KLF10, MFNG, HEBP1, PCSK4, MYMK, SCAND1, PSAP, NUFIP1, SLC35H1, RHAG, MAST3, EPB41L5,
PEX11B, BRDT, PDGFC, MIB1, KMT2E, C1QL3, PPP1R14A, GAMT, MDP1, ASL, EHHADH, FGF19, YPEL5, GGA1, ZFR2, ESRRG, ARFGAP1, ACSM3, STRA8, HOXB2, RAD50, ZNF821, UFD1, NAT2, ANO10,
TMEM184A, DNMT3B, MRTFB, SNX5, INTS5, CDC73, TSC22D3, DNMT3L, DBT, COPRS, SIDT2, EGLN1, MPI, REEP6, CENPT, LHX4, TYW1, SOX21, UTS2R, NAP1L2, ARID3A, MMP20, POU3F2, OLIG1, XPR1,
RNF25, ZBTB12, CKM, GGPS1, PSEN1, OPTC, WFIKKN1, TRAT1, AASS, ZFYVE21, ERN1, POLL, SNAP25, NDUFA3, NCALD, TKFC, NKX2-2, VAT1, CCDC107, ZNF142, ZNF521, CLDN19, MAP4K5, AFF4, MLF2,
DOCK2, SSBP3, USP24, CXCL6, MBOAT1, UNC5B, FPR1, RIBC1, RRS1, CCL3L3, KATNB1, FBP2, TRAPPC6A, MYH7, P2RY1, TFR2, TTPA, NRCAM, MAD1L1, CDIP1, ADRA2A, SCIN, FIS1, UBE2F, GPSM2,
OASL, KLK10, TAPBPL, TNFRSF13B, FXYD5, TSSK6, PDAP1, KCNJ15, TNFAIP8, IL34, CDK9, POLE, PBDC1, MYLIP, MPO, CWH43, CNBP, PPME1, PCP4, CTH, HCLS1, LOXL3, ZP3, SYTL3, PANK1,
TMCO5A, TAL2, ZNF334, BCAT2, SLC30A2, CDH1, GIPC3, SLC12A8, TPCN1, MYCBP, BCAS2, IL18R1, MOG, SLC25A47, CDKN2A, PLCD1, MED22, NOTCH4, CCDC88C, FAM131B, TANGO2, IVD, OC90, RBPJ, BLVRB,
CPZ, GSTM1, OR52A1, SEMA4D, CLN6, EVA1A, SERPINE1, NOC4L, KYAT3, ANKRA2, VAMP7, KLF15, ARL2, FUCA2, APP, SAMD11, TINAG, ERGIC1, SLC50A1, FGFBP1, ERCC6L, LIMD2, SSX2IP, MAPK13, TMEM179B,
PPARG, SEPHS1, ALDH6A1, EBP, TLR6, PLCL2, SMOC1, HEPH, TENM4, BCKDHB, RHBDL1, ATP1A1, TRPC6, AIMP2, HSPG2
